Organism: Homo sapiens
Source: Enrichr library LINCS L1000 Chem Pert Consensus Sigs
Set type: genes differentially expressed after treatment with a drug or compound
Resource: https://maayanlab.cloud/sigcom-lincs/#/Download

Up-regulated or higher (247):
A1CF, ABCA1, ABCD3, ABHD4, ACAA1, ACOX2, ADD3, ADI1, ADIPOR2, ADRB2, AGR2, AGTR1, AK1, AKAP1, AKAP7, ALDH1A2, ALDH2, ANG, ARHGAP29, ARHGAP32, ARL5A, BBOX1, BRD2, BTBD1, BZW1,
C1R, C1RL, C1S, CA12, CAMK2N1, CAPRIN2, CAST, CCL19, CCL20, CCNB1, CD14, CD1E, CD4, CDC6, CDH1, CEBPD, CEBPG, CEBPZ, CENPE, CHD1, CHI3L1, CHI3L2, CHN1, CHST2, CLDN7,
CLEC7A, CLIC1, COBL, COG2, COPS7A, CPB1, CPM, CPVL, CRIP1, CST3, CXCL13, CYCS, DBI, DCN, DDB2, DHFR, DPP4, DPYD, DSC2, DSP, ECHDC2, EDEM1, EDN1, EIF5A, ENDOD1,
ENO2, EPB41L4B, EPCAM, EPHA3, ERAP1, ERBB2, EREG, ETFB, F5, FBLN5, FCN1, FGFR3, FGL2, FGR, FLG, FMO2, FRY, FXYD6, FYB1, GABRP, GDPD5, GLO1, GOLGA8A, GPER1, GSTT2,
GTPBP8, GZMB, HACD3, HAT1, HERPUD1, HLA-DQA1, HLF, HMGCS2, HNMT, HNRNPH3, IFI30, IFI44L, IFRD2, IL13RA1, IL1R2, IL1RN, IL32, IL6ST, IRX5, ISG15, ITGBL1, ITPR3, ITPRID2, KCND3, KCNS3,
KDM3A, KDM5A, KRT19, LGALS2, LPCAT1, LRIG1, LRRFIP1, LUM, LYN, MAFB, MALL, MAOB, MAP3K5, MAP4K3, MAPK13, MAPKAPK3, MARCKS, MBOAT7, MLF2, MLPH, MREG, MSX1, MYD88, MYO1C, MYO6,
NCOA1, NDRG1, NEK7, NOTCH2, NRIP1, NUCKS1, OXCT1, PAFAH1B1, PALLD, PDE4A, PDE8B, PDPK1, PDZK1IP1, PEG3, PER2, PERP, PGAM1, PGGHG, PHB2, PHLDA2, PI3, PID1, PLAT, PLBD1, PLEKHA1,
PLOD2, PLSCR4, PNKP, POLE2, PON2, PPL, PRUNE2, PTGES, PURA, RAD51C, RAI14, RASGRP1, RCBTB2, RHOB, RHOBTB3, RNF167, ROBO1, RRS1, S100A10, S100A6, S100A7, SCEL, SCN3A, SELL, SERPINA1,
SERPINB4, SETD6, SFN, SHB, SLC1A1, SLC2A10, SLC3A1, SLC4A4, SLC5A6, SLC7A7, SLCO1B3, SMC1A, SNX7, SORD, SOX9, SPR, SSBP2, STEAP1, STUB1, SVIL, TACC1, TACSTD2, TARBP1, TBL1X, TENT5A,
TFPI, TGM2, THOC2, TIAM1, TIMM22, TJP1, TMEM164, TMEM176A, TMEM176B, TNFRSF11B, TPI1, TREM1, TUBB6, TUG1, TXNIP, UBE3C, VCAN, VEGFA, VNN1, ZBTB38, ZNF83, ZNF91

Down-regulated or lower (247):
TBC1D16, PLCB1, CPNE1, PXMP2, PHGDH, SIK1, FGF9, SCD5, PFDN4, CYBA, ASNS, ATP6V1H, TRMT112, IFI27, ADAT1, PLPP2, SNCA, FGB, PHKA1, LGALS1, PGLYRP1, TIPARP, RTN2, MYH11, CD200,
GATA2, EIF1AY, IER5, AKR1B10, MAGED1, DYNLL1, DAPK1, STAP2, ADAMTS1, CTSD, CST1, LAMA3, NVL, PCNA, ADGRG2, ZFPM2, UTP14A, LRRC41, STK17A, MAB21L2, GADD45A, BST2, PEG10, MSMB, FOSB,
DDX10, GSTO1, ITM2C, PLCXD1, XPO7, CD93, NIT2, PCK1, MOSPD1, TPSB2, PTH2R, HSPA13, CLDN5, KDM5D, G3BP1, E2F3, NPIPB3, UCP2, HMGCS1, CASP10, CITED2, IPO13, MGP, PYCARD, KRT7,
KANK1, JPT1, CA2, FGF13, MMRN1, RPA3, PRG2, CXCL2, DPEP1, SST, TCF4, FGFR4, LRRC8D, GPX2, CTSG, SYNM, CYTL1, STX4, AKR1C2, FAR2, TESC, ISG20, RUVBL1, CBS, CHAC1,
MEST, ID3, VWF, FZD10, ANO10, NME1, AKR1C1, NSG1, TENT5C, KRT20, AKR1B1, ATP6V0B, LAMP5, DEFA5, ATP6V1C1, PIM1, PCLAF, PTP4A3, CKS2, KLHL9, SPART, TXNDC9, CASP1, TAGLN3, PLCB4,
CCP110, AZU1, SCG5, MXRA5, LPCAT4, BMP6, FABP4, TFPI2, DUSP5, CD34, ME1, GAL, ATF3, ST3GAL5, SCGB1D2, EPB41L3, PRTN3, GPC3, PLAU, SCGB2A2, RFTN1, LPAR2, SLC75A1, ACAT1, DYSF,
SNAP25, PLVAP, CD320, TXLNA, DNAJC6, INPP4A, ITGA6, FGGY, CDKN1B, RNASE3, NR4A2, STOM, DDX3Y, COL4A6, STMN2, CEP170, CAV1, MPC2, GCLM, TXNL1, ASS1, FSCN1, KMO, PIR, GPRC5B,
HP, DPF2, SLC2A6, DEFA6, SIX1, GAD1, DLK1, SPP1, ELK3, MRPL12, FBLN1, FXYD5, SLC15A2, SYT1, SOCS2, HBB, MS4A3, ELMO1, HBD, GPX3, PIP, WDTC1, GPNMB, FAM53C, GREM1,
CFH, FERMT1, WASF1, PRDX4, RPS4Y1, FGFR1, MX2, GABARAPL2, HEATR1, UCHL1, SERPINB5, PIM2, S100P, BIRC2, WDR26, APOD, IGLL1, HS3ST2, HLTF, CKS1B, WASF3, ELANE, HOXD1, TNFAIP8, MEF2C,
PLCG2, ID1, TPSAB1, SPOCK1, TALDO1, ALAS2, ZMIZ1, ATP6V1D, SCRG1, MDK, MNAT1, BTG2, TRAPPC6A, BAD, EAF2, IRF2, LTF, TIMP3, KRT17, ALDH1A3, JAK1, TMCC2

Set: AZD-6765
